# LJP009 A375 24H-GSK1059615-10

Organism: Homo sapiens
Source: Enrichr library LINCS L1000 Chem Pert
Set type: genes differentially expressed after treatment with a drug or compound
Resource: https://clue.io/

Up-regulated or higher (46):
- BAG3 (BAG cochaperone 3)
- BTG2 (BTG anti-proliferation factor 2)
- CCND1 (cyclin D1)
- CCP110 (centriolar coiled-coil protein 110)
- CDC42EP3 (CDC42 effector protein 3)
- CDKN1A (cyclin dependent kinase inhibitor 1A)
- CHMP6 (charged multivesicular body protein 6)
- DDB2 (damage specific DNA binding protein 2)
- DDX10 (DEAD-box helicase 10)
- DUSP14 (dual specificity phosphatase 14)
- EGR1 (early growth response 1)
- FDXR (ferredoxin reductase)
- FHL2 (four and a half LIM domains 2)
- FOSB (FosB proto-oncogene, AP-1 transcription factor subunit)
- GADD45A (growth arrest and DNA damage inducible alpha)
- GPRC5A (G protein-coupled receptor class C group 5 member A)
- GREM1 (gremlin 1, DAN family BMP antagonist)
- H1-2 (H1.2 linker histone, cluster member)
- H2AC6 (H2A clustered histone 6)
- H2BC12 (H2B clustered histone 12)
- H2BC12L (H2B clustered histone 12 like)
- H2BC5 (H2B clustered histone 5)
- H2BC6 (H2B clustered histone 6)
- H2BC7 (H2B clustered histone 7)
- HMOX1 (heme oxygenase 1)
- IER5 (immediate early response 5)
- INSM1 (INSM transcriptional repressor 1)
- KLF4 (KLF transcription factor 4)
- KRT7 (keratin 7)
- MCL1 (MCL1 apoptosis regulator, BCL2 family member)
- MT1E (metallothionein 1E)
- MYOF (myoferlin)
- MYRF (myelin regulatory factor)
- NR4A3 (nuclear receptor subfamily 4 group A member 3)
- PLXNB2 (plexin B2)
- PRR5 (proline rich 5)
- SCGB2A2 (secretoglobin family 2A member 2)
- SERPINA1 (serpin family A member 1)
- SESN1 (sestrin 1)
- SLC30A1 (solute carrier family 30 member 1)
- TCF7L2 (transcription factor 7 like 2)
- TENT5A (terminal nucleotidyltransferase 5A)
- TIGAR (TP53 induced glycolysis regulatory phosphatase)
- TMPRSS3 (transmembrane serine protease 3)
- ZMAT3 (zinc finger matrin-type 3)
- ZW10 (zw10 kinetochore protein)

Down-regulated or lower (60):
ACTR2 AUTS2 BACE2 BNIP3 CA12 CALML3 CD69 CDK1 COL1A2 COL3A1 COL5A2 CPB1 CXCL8 DPYSL3 ENPP4 ERBB3 FGG FKBP10 G0S2 GNAS HMGA2 IFITM3 IGHD ITGA6 KIT
LRIG1 LRRC17 LXN MARCKSL1 MGP NDN NREP PDGFRA PGM1 PI3 PLAT PLOD2 PPIC PTX3 RAB25 RBP1 S100A7 S100A9 SELENOP SERPINE2 SOX11 SPARC SPRR1A SPRR1B SPRR3
THBS2 TM4SF1 TM7SF2 TNC TOP2A TREM1 UBE2C VCAN WWTR1 ZSCAN18
